Organism: Homo sapiens
Source: Enrichr library MCF7 Perturbations from GEO
Set type: genes differentially expressed in MCF7 cells after a perturbation
Resource: http://www.ncbi.nlm.nih.gov/geo/

Up-regulated or higher (313):
AAK1, ABCA12, ABCB1, ABHD16B, ABHD3, ABHD4, ACTRT3, ADGRL2, AEN, AFF1, ALKBH6, ALOXE3, ANK2, ANKH, ANKRD36BP1, ANKRD42, ARAP3, ARG2, ARHGAP36, ARID3B, ARRDC4, ATF3, ATP2B4, ATP6V0D2, B4GALNT1,
BAG3, BAIAP2L1, BLVRB, C1GALT1, C1S, C9orf72, CAPN2, CASP4, CCDC88A, CCL26, CD109, CD44, CDKN1A, CEBPB, CENPE, CEP126, CEP152, CFAP47, CHAC1, CHORDC1, CHST1, CIART, CLGN, CLU, CNKSR3,
CRSP8P, CRYAB, CTH, CXCL12, CYB5R1, CYP4F11, DCUN1D3, DDIT3, DDIT4, DEDD2, DENND2C, DNAJA4, DNAJB1, DNAJC18, DNAJC2, DSCAM, DUSP1, DYNC1I1, EDA2R, EGF, EGR3, EID3, EIF4H, ELL2, EPDR1,
ERCC8, ERN1, ERO1B, ERRFI1, ETNK2, ETS2, ETV5, FAM167A, FAM241B, FAS, FBXO30, FBXW10B, FDPSP2, FMN1, FOSL1, FOSL2, FRK, FTL, GAB2, GABARAPL1, GABPB1, GADD45A, GAS8-AS1, GBP3, GCLM,
GCNT2, GDF15, GLA, GLIPR1, GLIS3, GPAT3, GPX2, GPX3, GPX8, GRB10, GREB1, GTF3C4, HBEGF, HEG1, HELB, HERC5, HEY2, HMOX1, HSD17B12, HSD17B7, HSPA12A, HSPA1A, HSPA1B, HSPA4L, HSPA6,
HSPB8, HSPH1, HYOU1, IER3, IFRD1, IL20, IL6R, INTU, ITGA5, ITGA6, JAK2, KBTBD8, KCTD21-AS1, KCTD9, KIAA0040, KIF1B, KRT6A, KRT6B, KRT6C, LAMA3, LAMC2, LARP6, LCN2, LCP1, LIPG,
LOC100289222, LOC100289224, LOC100289349, LOC729080, LRRC37A16P, LRRFIP2, MAMLD1, MAN2B1, MAP1B, MAP1LC3B2, MAPRE2, MAPRE3, MBOAT7, ME1, MICAL2, MICB, MLKL, MLLT11, MOCOS, MSMB, MTF1, MTRF1, MXD1, MYBL1, MYC,
NAP1L2, NAV2, NBPF4, NDRG1, NECAB2, NIBAN1, NIPAL1, NMB, NMRAL2P, NOC3L, NOCT, NOTCH1, NPC1, NPL, NPY1R, NQO2, NXPE3, OPN1MW2, OSGIN1, P4HA2, PAIP1, PCDHGA2, PCP4, PCYT1B, PDE2A,
PDZK1, PELO, PGF, PGR, PIGA, PITHD1, PKIB, PLAC4, PLAUR, PLOD1, PLOD3, PMAIP1, POPDC3, PPME1, PPP1R15A, PRR13, PSMC4, RAB31, RAB39A, RAB39B, RAI14, RBM11, RBM24, REEP1, RERG,
RGS2, RNU5E-1, RPL12, RPP21, RPPH1, RRP12, RUBCNL, RUMY2, SAT1, SCARNA15, SDCBP2, SEL1L3, SERPINB5, SERPINB8, SERPINB9, SERPINH1, SESN2, SGK3, SGTB, SH3BGR, SHC4, SLC10A7, SLC12A7, SLC26A10P, SLC26A2,
SLC47A1, SLC7A11, SLC7A5, SLC9A9, SLCO5A1, SLFN5, SMOX, SNORA20, SNORA40, SNORD13, SNORD14C, SNORD14E, SNORD28, SNORD29, SNORD33, SNORD45A, SNORD57, SNORD58A, SNORD68, SNORD82, SORBS1, SPDYE5, SQSTM1, SRXN1, STC1,
STK17A, STX11, STYK1, SUGT1P1, SYTL5, TDO2, TENT5C, TFF1, TFPI2, THBD, TLR6, TMEM161A, TNFRSF10A, TNFRSF10B, TRIB1, TRIM16, TRIM2, TRPV3, TSKU, TTLL7, TUBA4A, TUBB4A, TXNRD1, UBASH3B, UCHL1,
UGT2B15, ULBP2, ULBP3, YWHAG, ZBTB38, ZEB1, ZFAND2A, ZNF165, ZNF204P, ZNF222, ZNF562, ZNRD2, ZSWIM6

Down-regulated or lower (286):
AASS, ABLIM3, ACAA2, ACHE, ACKR3, ACOXL, ACSS3, ADCY5, AGRN, ALCAM, ALDH3B2, ALDH7A1, AMPH, AMTN, ANK3, ANKRD34B, ANKRD44, ANOS1, ANTXR1, APOBEC3B, ARSG, ASCL1, ATP2A3, ATP6V0A4, ATP8A1,
ATP8B2, BCAM, BCAS1, BMF, BMP7, BNIPL, BPIFA4P, BRWD1-AS1, CA5B, CABLES1, CACNG4, CALCOCO1, CAMK1D, CAMK2N1, CAPN9, CASTOR3P, CAV1, CAV2, CCDC125, CCDC146, CCDC68, CCDC89, CCNG2, CCSER1, CD24,
CD47, CDC50A, CDK14, CDK6, CDKN2B, CDR1, CDYL2, CEACAM6, CGN, CIRBP, CITED2, CLDN1, CLEC2D, CLIP4, CLMN, CMYA5, COMT, CREB3L2, CRIM1, CRIP2, CRISP3, CRISPLD2, CRYL1, CSTA, CTDSP1,
CTNND2, CTSO, CUTA, CXCR4, CYP4F35P, CYP4V2, CYP4Z2P, DAB2, DDAH2, DKK1, DOCK11, DOCK3, DPYD, DRAM1, ECH1, EDIL3, EFEMP1, EFHD1, EFNA1, EFNB2, EGLN3, EGR1, ELF5, ENC1, EPB41L2,
EPB41L4A, EPHA3, EPHA4, EPHA7, ERBB2, ERBB3, ERBB4, ERP27, ERVMER34-1, FAM171B, FAM47E, FAT4, FBP1, FGFR2, FUT9, GAB1, GABBR2, GALNT12, GATA3-AS1, GDPD3, GLRA3, GLRB, GPNMB, GPR137B, GPR137C,
GPR160, GPR37, GRAMD2B, GRB14, GRHL3, GRM4, GSTM2, GSTM4, GUSB, HAPLN1, HCAR1, HCAR3, HID1, HILPDA, HMCN1, HPS3, HSD17B11, ID2, IGFBP5, IGSF3, IL1R1, ING4, ITGB4, ITGB6, ITGB8,
KAT2B, KCNJ3, KIAA0513, KLHDC1, KRT80, KRTAP5-AS1, KYNU, LDLRAD4, LDOC1, LIMA1, LIMCH1, LIN7A, LINC00312, LINC00472, LINC02913, LIPH, LMO7, LOC100128816, LOC284379, LOC389607, LOC728715, LRRN1, LXN, MAOA, MAP2,
MATN2, MCOLN3, MECOM, MID1, MINAR2, MME, MSX2, MT1F, MUC3A, MYO1B, NBEA, NCAM2, NECAB1, NEDD9, NELL2, NPNT, NRP1, NT5E, NUAK1, NUDT7, OCM, PCDH10, PCDH7, PCSK6, PDE1A,
PDGFC, PGM5, PIK3C2B, PMEPA1, PMP22, POGLUT3, PPL, PREX1, PRKG1, PROM2, PSCA, PTGER3, PTPRJ, PVALB, RAB27B, RASA3, RGS6, RIN2, RNF157, RTL5, RWDD2A, SALL4, SASH1, SCCPDH, SCIN,
SCUBE2, SELENBP1, SEMA3E, SEMA5A, SHANK2, SIDT1, SLC2A10, SLC44A2, SLIT1, SLIT2, SMAD3, SMYD2, SMYD3, SNAI2, SORL1, SPIRE2, SPRY1, SPTLC3, SSH3, ST6GALNAC2, ST8SIA4, STON1, STON1-GTF2A1L, SYT7, TACC1,
TACSTD2, TAGLN, TCP11L2, TFPI, TGFB2, TGFB3, TLE1, TLE4, TMC4, TMEM150A, TMEM198B, TMEM45B, TMPRSS2, TMTC2, TNFRSF11B, TNS3, TP53I11, TPK1, TSPAN12, TSTD1, UGT1A6, UPK1A, UPK2, UPK3A, UTRN,
VAMP8, VEGFB, VGLL1, VIPR1, VTCN1, YPEL3, ZDHHC7, ZFP36L2, ZNF362, ZNF467, ZNF704

Gene set: Bortezomib (Velcade) + Estrogen GSE31118 mcf7:13
Study: GSE31118
